CRCGN013_HEPG2_24H:M03
Homo sapiens, Harmonizome dataset Carcinogenome Chemical Perturbation Carcinogenicity Signatures

isopropanol 10.6 um perturbation at 24 h in HEPG2 (Carcinogenome)

Set type: small molecule perturbation
Association: gene-small molecule perturbation associations by differential expression of gene following small molecule perturbation
Measurement: gene expression by L1000 assay

Increased expression (21):
- LCN2 (lipocalin 2)
- GPER1 (G protein-coupled estrogen receptor 1)
- MOK (MOK protein kinase)
- RPP38 (ribonuclease P/MRP subunit p38)
- SNAP25 (synaptosome associated protein 25)
- CARMIL1 (capping protein regulator and myosin 1 linker 1)
- SPTAN1 (spectrin alpha, non-erythrocytic 1)
- RRS1 (regulator of ribosome synthesis 1)
- MYLK (myosin light chain kinase)
- HOXA10 (homeobox A10)
- PIGB (phosphatidylinositol glycan anchor biosynthesis class B)
- PTK2 (protein tyrosine kinase 2)
- PRR15L (proline rich 15 like)
- NUDT9 (nudix hydrolase 9)
- HLA-DMA (major histocompatibility complex, class II, DM alpha)
- CNPY3 (canopy FGF signaling regulator 3)
- HLA-DRA (major histocompatibility complex, class II, DR alpha)
- JADE2 (jade family PHD finger 2)
- KIF20A (kinesin family member 20A)
- NPDC1 (neural proliferation, differentiation and control 1)
- KLHDC3 (kelch domain containing 3)

Decreased expression (18):
IARS2, PCNA, ADI1, UBE3C, LDHD, MAP7, PKIG, TLCD3A, MAPK13, DHRS7, AZGP1, CCNB1, TXNDC9, GLOD4, BLCAP, FBXL12, USP6NL, PCK2
